Organism: Homo sapiens
Source: Enrichr library LINCS L1000 CRISPR KO Consensus Sigs
Set type: genes differentially expressed after knockdown, knockout, mutation or overexpression of the named gene
Resource: https://maayanlab.cloud/sigcom-lincs/#/Download

Up-regulated or higher (246):
ABCG1, ALDH1A1, ALDH3A1, ALDH5A1, ANKS1A, ANOS1, AOC3, AQP3, ATP8A1, ATP9A, AVPI1, BASP1, BIRC3, BPHL, BTG2, BTN3A1, BTN3A2, C5AR1, C7, CADM1, CARHSP1, CARMIL1, CAVIN2, CCL19, CCL5,
CCR7, CD2, CD27, CD3D, CD3E, CD46, CD52, CD55, CDH1, CDIPT, CEACAM5, CHRDL1, CLCA2, CLDN1, CLEC7A, COBL, COCH, COG7, COL4A5, COL4A6, CPA3, CSGALNACT1, CST1, CST7, CSTA,
CTSC, CTSH, CXADR, CXCL13, CYP4B1, CYTIP, DAXX, DEFB1, DEFB4A, DHRS11, DHRS7, DNAJA3, DSP, EGR2, EIF4G1, EIF5, ELF3, EPCAM, ERAP2, ERMP1, EXPH5, FAM13A, FBXO11, FGFR1, FOXO1,
FXYD3, FYB1, GABARAPL1, GDE1, GIMAP4, GLTP, GNPTAB, GNS, GPM6B, GRB7, GZMA, GZMK, HAL, HBB, HECA, HERPUD1, HEY1, HLA-DQA1, HOPX, HPGD, HS2ST1, HSPA8, HTATIP2, ID1, IFI27,
IKBKE, IL2RB, IL2RG, IRF6, IRS2, ITK, JAG1, JCHAIN, KLF5, KLK3, KRT1, KRT13, KRT16, KRT17, KRT18, KRT6A, KRT6B, KRT7, KYNU, LAMP3, LAPTM4B, LAX1, LCK, LEF1, LPAR6,
LRP4, LXN, LY6D, LY75, LYPD3, MAF, MBOAT7, MKNK2, MMP12, MMP7, MNDA, MPHOSPH8, MPO, MPZL2, MS4A1, MSLN, MSMB, MYLIP, NAAA, NDNF, NEBL, NEDD9, NEFH, NELL2, NPEPL1,
NPIPB3, NPL, NPY1R, NR2F2, NTS, NUDT4, OTULINL, PBX1, PCP4, PDE4D, PERP, PI3, PIK3IP1, PIP5K1B, PKP1, PLBD1, PNRC1, PON2, POU2AF1, PPM1H, PRAME, PRF1, PRSS21, PSAP, PTCH1,
PTK2, QPCT, R3HDM2, RAD23B, RARRES1, REL, RGS1, RNASET2, RNF167, RPS4Y1, RUNX3, S100A12, S100A7, S100A8, S100P, SAT1, SCGB1A1, SCNN1A, SEL1L3, SEMA4D, SERINC5, SERPINB3, SERPINB4, SERPINB9, SFN,
SHROOM2, SLC22A4, SLC26A2, SLC27A2, SLC6A14, SLC6A8, SLPI, SORL1, SPARCL1, SPINT2, SPOCK1, SPOCK2, SPRR1B, SPRR2B, SPTSSA, STAR, SYBU, SYNGR3, SYT1, TACSTD2, TAPBP, TARBP1, TARP, TBC1D4, TBX3,
TCF7, TCIM, TFAP2C, TGM2, TLR4, TMPRSS2, TNFSF10, TP63, TPD52L1, TRMT2B, TSC22D1, TSPAN31, TSPAN8, TUBB2A, UBXN7, WFDC1, WSB2, WWOX, YBX3, ZNF185, ZNF652

Down-regulated or lower (246):
PDGFD, RCAN1, EVI2A, MFAP5, THBS2, TPBG, TM4SF4, REG3A, MAP1A, CGRRF1, EMP3, ZDHHC6, AK1, TIMP3, CUL4A, TMPRSS3, CREB1, RPA3, HAS1, EMP1, PNMA2, PEG10, MMP1, GUCY1B1, FIS1,
COL11A1, OLFML3, ANPEP, NAT1, ALB, TTR, PLEKHM1, ING3, MTRR, NT5E, SLC4A4, HAS2, GPR88, ESR1, NPRL2, SST, ADIPOQ, MMP3, DPYSL2, SCG5, HPN, CPVL, IFITM2, PLAAT3, LSM5,
SELENOP, C1GALT1, FUT8, MRFAP1L1, SPRY4, SMYD3, CA2, ARMCX2, GATM, MAPT, NFATC1, CEBPA, MAB21L2, SHOX2, ADAMTS5, FST, RGS4, SHLD2, PTGFR, NDUFB3, ARHGAP29, ENPP1, FAP, MYB, PGF,
COL5A1, TSPAN5, CTSK, ENPP2, SCAND1, RYBP, PCOLCE, NECTIN3, VCAM1, STC2, LRRC17, PHGDH, SULF1, SNX7, SLC39A14, HMGCS2, TEX30, TNFAIP6, FCGBP, EFNB2, DUSP5, SCGB2A1, CTSG, PTK2B, REG1A,
KRAS, GLUD1, ADIRF, CILP, DDAH1, SPINK1, ASS1, HOXC10, TIMM22, BBOX1, RBBP8, SHB, TWIST1, MMD, ELK3, GSAP, PLOD2, ZNF423, CAP2, SGCE, MT1E, ADAMTS2, RBP4, IRX5, CTSO,
SCRG1, ZNF22, DOK5, GAS1, BEX1, CTSZ, RNASE1, COPS7A, RGL1, VTCN1, ACSL4, STARD13, ZBTB18, STEAP1, MBP, CPNE1, RTN2, HSD17B2, DCK, TMEM126B, DDX39A, CNOT7, PDGFRL, GAS6, THBS4,
CRYAB, NID2, AOC1, AKR1C3, SCGB1D2, PTX3, ZFHX4, WTAP, MSN, PCGF3, KLF2, LRRC15, SLC38A1, ANKRD10, THY1, GSTM3, TPST1, GC, LGALS1, AGAP1, SUPV3L1, SCGB2A2, REG1B, TFF2, PRR16,
AMOTL2, SNRPG, PLAU, IPO5, CCND1, LYPLA1, CHI3L1, MXRA5, LGALS4, CDH11, MAT2A, NFATC4, TMEM176A, AREG, TMEM176B, EHD2, CX3CR1, CYBA, PCOLCE2, ERBB4, CRABP2, AZGP1, DDR2, STC1, THBS1,
EIF4G3, ILKAP, PLIN1, COMMD8, ANGPTL2, PCK1, UGT2B28, ELN, DUSP7, ERCC1, IGFBP5, KCNE4, COL6A2, RBX1, HTRA1, KLK5, DPYD, DGCR8, MOK, CBS, EFHD1, RHOC, SERPINB2, PFN2, CP,
GPX1, POLR2L, RGS16, FHL1, KIF1A, VIM, IFIT1, G0S2, CDC20, IPO13, GBE1, CNN3, MRPS28, TMEM14A, SH3TC1, IGFBP4, PDE4DIP, GALNT10, COMP, AHDC1, PPP1R1A

Gene list: ART1
